Organism: Homo sapiens
Source: Enrichr library HDSigDB Human 2021
Set type: gene signatures collected for Huntington's disease research
Resource: https://www.hdinhd.org/

Genes (21):
CHRDL1, SLC39A12, ACSL6, CBS, SCRG1, SLC4A4, PRODH, MLC1, GJA1, CXCL14, NTSR2, VCAM1, BCAN, ACSBG1, F3, SLCO1C1, EDNRB, RORB, PLCD4, GJB6, GABRG1

Gene set: Markers Present In Astro Aqp4 Astrocytes PMID26727548
Study: PMID:26727548
